# CPC006 HCC515 24H-sildenafil citrate-160.0

Organism: Homo sapiens
Source: Enrichr library LINCS L1000 Chem Pert
Set type: genes differentially expressed after treatment with a drug or compound
Resource: https://clue.io/

Up-regulated or higher (6):
- APEH (acylaminoacyl-peptide hydrolase)
- HDAC6 (histone deacetylase 6)
- GOSR1 (golgi SNAP receptor complex member 1)
- RFX1 (regulatory factor X1)
- CA4 (carbonic anhydrase 4)
- ATP6V0A2 (ATPase H+ transporting V0 subunit a2)

Down-regulated or lower (2):
- BTBD7 (BTB domain containing 7)
- RC3H2 (ring finger and CCCH-type domains 2)
